Atxn1 Knock-in mouse GSE2867 sample 258
Mus musculus, Enrichr library Gene Perturbations from GEO

Study: GSE2867
Set type: genes differentially expressed after knockdown, knockout, mutation or overexpression of the named gene
Resource: http://www.ncbi.nlm.nih.gov/geo/

Up-regulated or higher (354):
Sash1, Ssr1, Kcna2, Flot2, Atp5mc3, Psmc2, Nptn, Cdc42bpa, Eef1a1, Rab15, Rell2, Tcl1b3, Rpl38, Retreg2, Pfkm, Aco2, Wbp2, Rab5if, Nr1d2, Pvalb, Arap2, Cyrib, Rfng, Ranbp3, Ncdn,
Txndc16, Erdr1x, Mrps21, Tomm34, Arxes2, C78339, Tob1, Map7d1, RAB1, Armcx2, Akr1a1, Atp6v1c1, Pcdhga10, Rrp1, Atp6v1f, Snx17, Glud1, Mal, Elmo2, Rab6b, 6820431F20Rik, Rplp1, Smim10l1, Prdx2, Ndufa11,
Rab6a, Gdi1, Prrt1, Rad23b, Zcchc18, Arl2bp, Nefm, Tmcc2, Cers5, Tspan2, Ctbp1, Rtl8c, 2210016L21Rik, Tubb4a, Tff1, S1pr1, Rnf208, Fam131a, Mboat2, Spock1, Atp6v1g2, Plekhb1, Phlpp1, Ctdsp1, Lamp5,
Atp6v0c, Gripap1, Gabarapl1, P4hb, Calr, Erp29, Slc12a5, Fads1, Hk1, Naa38, Psap, Mt1, Tpm3, Prkaca, Eps15, Samd4b, Aatk, Ndufs2, Eif3b, Vamp1, Wasf1, Rnf14, Unc5b, Rtn3, Lsm4,
Gatm, Rpl17-ps9, Tigd5, Gabrg2, Eno2, Ca2, BC031181, Nefl, Psmb7, Suclg1, Triobp, Picalm, Sparcl1, Nfkbib, Ralgapa1, Sparc, Zdhhc8, Tmem151b, Sirt2, Smpd1, Nfyc, Mtx1, Ndufa1, Slc4a10, Tuba1b,
Gpr37l1, Arxes1, Scd2, Erg28, Nefh, Cplx1, Trpc4ap, Celsr3, Clptm1, Gnb5, Cnp, Chchd10, Snap47, Ube2d1, Ndufa12, Ubald1, Rab33a, Rtl8a, Pink1, Psmc5, Slc25a3, Oaz1, Uqcrc1, Snap25, Gapdh,
Tmx2, Ndufa9, Dact1, Acox1, Mid1ip1, Marcks, Eno1b, Eif4a2, Arhgdia, Atp6v0e2, Ube2l3, Pcsk1n, Eif5a, Gpm6a, Hgs, Sipa1l2, Cyb5a, LOC630855, Ap2b1, Nedd8, Ywhae, Ube2n, Klc2, Rpl13a, Slc22a17,
Cox4i1, Iscu, Gm12191, Cntn1, Atp5pf, Herpud1, Fkbp1a, Prpf8, Snhg11, Stip1, Nsg1, Slc30a3, Mt2, Inpp5j, Cox7a2, Ndfip1, Rab8a, Pacs2, Hp1bp3, GM3601, Hsd11b1, Kif1a, Kcnma1, Cyc1, Rpl37a,
Trappc3, Stxbp1, Atp5pd, Uqcr10, Myh14, Grk2, Dnaja1, Apoe, Gm8225, Snx3, Lmo2, Hspa8, Sncb, Aplp2, Erh, Hmga1b, Ppp1r18, Atp5pb, Adam11, Tmem259, Slc6a9, Rabac1, Vsnl1, Eef2, Uchl1,
Ubr5, Irf2bp1, Mrpl20, Prkar1b, Igsf8, Hspg2, Tagln3, Lrrc58, Snrpc, Apln, Gsk3a, Ndfip2, Metrn, Ina, Prnp, Cadps2, Ugt8a, Epb41l3, Snrpn, Cox7a2l, Ddx24, Scg3, Fbxl20, Per1, Atp5mj,
H3f5, Ap1b1, Tbc1d10b, Lynx1, Stx7, Atp6v0d1, Rtn4r, Atp1a2, Syn1, Timm44, Sptb, Gng3, Lmbrd1, Zbtb18, Fhl1, Lce1i, Glyr1, Pfkp, Chchd2l2, Ywhag, Pabpn1, Syt1, Rab3a, Retreg3, Grpel1,
Mink1, Stmn3, Tmem41a, Tmsb4x, Pomp, Plekhb2, Nap1l5, Aplp1, Ccdc6, Nudt3, Ank, Cstf3, Jund, Spryd7, Pitpna, Gm10221, Smim48, Fads2, Sema4g, Ppia, Usp5, Sult4a1, AI837181, Uba1, Matr3,
Tmem160, B230219D22Rik, Zic1, Eif1, Slc25a22, Tecpr1, Golga7, Scand1, Ndufb9, Zfp26, Cdc42, Clcn3, Gprasp1, Ndufc2, Gatd3a, Ptprn, Got2, Pnkd, Mboat7, Kcnab1, Vcp, Nsf, Aprt, Kat6a, Ap3d1,
Bex3, Atp5f1a, Hnrnph1, Plcl2, Prkcg, Magee1, Hacd1, Babam1, Tiprl, Snu13, Ywhah, Tnfrsf1a, Ints6, Kcnc1, Nsg2, Cbln3, Tma7, Dtx3, Atp1a3, Basp1, Spock2, Capza2, Syt4, Snrpb, Tfg,
Itm2c, Trim28, Ptms, Dnm1

Down-regulated or lower (246):
Rundc3a Immp1l Chchd2 Kcnip3 Ago2 Ppib Selenop Klhl42 Ppp1r17 Set Morf4l1-ps1 Pebp1 Pitpnm1 Glrb Chgb Sh3gl2 Gabrd Pdhb Omg Mtch1 Wdr45b Nptx1 Cops3 Cct2 Gria1
Tdp2 Plcb4 Ppt2 Itpr1 Rps7 Pkp4 Rnf10 Pdcd4 Bsg Sez6l2 Mlf2 Rps23 Cox6b1 Neurod1 Trpc3 Ltbp3 Dock9 Oxct1 Ckap5 2310061I04Rik Golm1 Trf Fkbp8 Enpp2 Cox8a
Mlc1 Icmt Tlcd4 Sdhd Pcp2 Syne1 Uqcrb Gm16374 Sgk1 Srsf5 Rpl4 Cbln1 Gad1 Gabra6 Glul Rgs8 Scn1b Atp6ap1 Rpl41 Lxn Htra1 Sidt2 Mrfap1 Cpe Cadm4
Adipor2 Myl6 Slc1a6 Pclo Ptprr Cerk Fam107b BC094435 Susd6 Pura Calb2 Rgs7 Selenot Scg5 Kcnd2 Selenow Atp1b2 Prrc2a Nsfl1c Bhlhe40 Gm12481 Inppl1 Gm3579 Pcp4 Zmynd8
Rpl7a Nnat Tuba1a Rnf112 Cnnm1 Rpl39 Puf60 Hpcal1 Gm10709 Ubb-ps Fkbp2 Cox5b Rnf19b Ckb Mt3 Fut8 Sdha Inpp5a 6430548M08Rik Uqcrc2 Ttr Npc2 Hsp90aa1 Atp2a2 GM19974
Hmgcl Slc25a23 Snrk C1qbp Rps14 LOC100503055 Plppr4 Igfbp5 Rasl11b Rbmxl1 Ca10 Dnajb11 Mdh1 Rpl9 Hcn1 Col18a1 Hbb-b1 Maged1 LOC100044627 Idh3b Cdk2ap1 Rock2 Ca4 Tnrc6b Ppp1cc
Ociad1 Elp2 Gpr162 Ndrg4 Atp5me Gm12508 Npepps H3f3a Rps27rt Lamp1 Ptgds Cacna1g Selenom Id2 Slc4a4 Abca2 Gng13 H3f3b Ap3s1 Ntm Gpm6b Malat1 Cnbp Dusp1 Ndufb11
Brpf1 Shfl Uqcrfs1 Tceal9 Caln1 Cox14 Crtam Kcna1 Got1 Gm5526 Tspan9 Ctnnd2 Adgrl1 Rpl13 Elovl5 Pla2g7 Tenm1 Tmem68 Hspa5 Rps6-ps4 Hba-a2 Nlgn2 Ccnl1 Dbndd2 Grin2c
Gm11702 Ldhb Rpl3 Alas2 Wdfy3 Atp2b2 Sptbn2 Dennd5a Ccser2 Hnrnpa3 Hnrnpu Impact Stmn1 Atp8a1 Gm4076 Wnk1 Nrep Epb41 Dynll2 Eef1g Fos Gprc5b Marchf6 Zfp598 Ddx6
Chn2 Naca Dynll1 Tanc1 Rps5 Hax1 Washc2 Sumo2 Get3 Nme2 Ccdc186 Gm6788 Ro60 Oaz1-ps Chmp5 Thy1 Mpp3 Rps18-ps6 Stub1 Tspyl4 Gm10268
